Set: CRCGN014_HEPG2_24H:H15
Species: Homo sapiens
Database: Harmonizome dataset Carcinogenome Chemical Perturbation Carcinogenicity Signatures
Description: bisphenol-a 39.6 um perturbation at 24 h in HEPG2 (Carcinogenome)
Set type: small molecule perturbation
Association: gene-small molecule perturbation associations by differential expression of gene following small molecule perturbation
Measurement: gene expression by L1000 assay

Increased expression (686):
PRAF2, CXCL2, HERC6, LCN2, E2F2, RPL39L, P4HTM, CSK, PIK3R3, DNMT3A, TIAM1, ANO10, EGF, CHMP6, BZW2, TBC1D10C, HLA-DMA, NANOS3, NOL3, PPP1R13B, CDC45, MOK, SNAP25, OXCT1, GHR,
TIMP2, INPP4B, BACE2, APBB1IP, IL1B, TRAM2, LPAR2, CARMIL1, IKZF1, DNM1, IFT20, RIMBP2, PPP4R3A, SYNE2, GATA3, STX1A, PPP4R3B, MAP7, ZNF589, BBLN, POLR2I, MEST, C2CD2L, PRKX, RCBTB1,
SQOR, PNMA8A, FAM149A, SURF2, LSR, SLURP1, BACH2, PLEKHS1, STXBP2, HOXA10, SATB1, ADRB2, SGSM3, P3H4, SH3GLB2, NFKBIE, TGFB3, ABHD5, TXNRD1, OAS2, FOXJ1, LRRC37A3, ZNF423, CLPX, DNM1L,
LOXL1, PRCC, ZNF93, ASL, DNALI1, MUC16, SOX17, AGBL2, GPX7, RHCE, SCGB2A1, ORAI3, TMPRSS3, KCNA3, KCTD15, PDE7B, TESK1, ABHD14A, LRP10, IAPP, CDK2AP1, LRRC8B, DDA1, KCNK1, ERV3-1-ZNF117,
DNAI7, ADGRL4, CBX4, SKAP1, GFOD1, IFIT1, TREM1, KCNJ1, POLD4, MEIS1, COPZ2, ZBBX, FRMD4B, GFI1B, CRTAP, FAM163A, ZNF208, CCL2, RAC2, ZFAND5, FPGS, UNC119B, AEBP1, CRISP3, APPL2,
ELAVL4, ATP6V1G2, RAB4A, PLPP2, ISYNA1, LRRC17, INPP5F, EFHC1, TBC1D31, BUD31, RCN3, SLC25A13, CD37, CSRP2, GULP1, RNF19A, GALNT14, KEL, MMD, NR1H2, MELTF, DGCR6L, TTC13, UCP3, RFX3,
TWIST1, DPM2, ARF4, FOXN1, TNF, RIGI, ATRIP, CARD8, TAL1, RNPEPL1, CBR1, MTMR14, GMIP, TZMP1, HSD17B3, ATP5ME, TEP1, EHD3, TRHR, IL24, SLC5A7, VTCN1, AIRE, F13A1, MSH4,
NMU, POM121L2, SCAMP2, NFKB2, FOS, ISG15, BTG3, BBOF1, RRP12, SPINT1, MT1F, ZNF280D, RND2, CXCL3, CD1C, ABCF1, EYA1, KL, INPP5K, CCDC51, SMIM10L1, PRSS58, MAGEA9B, SCG3, SLC25A16,
MYD88, CRISP2, WLS, PALMD, CTRB2, XPC, PYCR1, ZDHHC13, NEK9, PRKD2, SPRR3, TTLL1, PSORS1C1, MAGEC1, CXCL1, KCNC4, FAM76A, EIF1B, SCYL2, ZNF273, CRY1, TAF7, ADGRE3, INSIG1, SMAGP,
SLC43A1, SCAMP4, TRPV6, NTSR2, DDX25, CTRL, PORCN, CALB2, KDELR3, SLC6A16, GOLM1, FMO1, ARHGAP24, COX5A, EYA2, RNF125, COL5A3, GCAT, DNASE2B, ENDOU, PAX9, RFPL2, LIN37, SH3YL1, CELA2A,
NLRP1, RANBP9, PTX3, INTS15, GPR75, FAM193B, CELA3B, IFI44L, SIGIRR, JADE2, EP300, GPC5, BACE1, TJP3, LAMA4, MMP27, TIMCC, SIM1, RPP25, IL4R, SEPTIN6, POSTN, LRAT, ZNF675, SPA17,
GCHFR, TMED3, ZFP2, RFPL3, HOXA5, TMEM243, ST6GALNAC4, PITX1, PNLIP, CLDN16, SMU1, CDK9, SLC6A9, UBAC1, TFAP2A, ERI3, DNAH3, PF4V1, EHMT1, MARK3, ANKMY1, RORB, CCL1, TRPC7, CBR3,
IL1A, GABRB3, LRRN3, UCHL1, ASCC2, PAMR1, CTRC, GPATCH8, CCDC57, SCGB1D2, DNAJC10, CSN1S1, ASMT, CRYBA2, LEFTY2, CYP4F3, MANSC1, DGKE, CPNE7, LOC124900388, PTGS1, LY6E, NAP1L3, OAS1, GYPE,
NMRK2, BBS4, TGM3, MARCHF2, DRC9, EML4, PTGES, INS, TSPYL4, SNAP23, VASH2, CLXN, IFI16, TAS2R4, COQ4, PLA2G12A, PCDHGA5, PEX2, CCNO, OLFML2B, RNF208, SPACA1, MT1G, CTBP2, TGM1,
MCHR1, SYNE3, BCOR, C1QTNF3, PAX5, MMP11, BCR, ATP5IF1, HABP2, CKAP4, LGSN, ODAD2, NFATC1, ADNP, SH3GL2, MLF1, EFCAB6, ALDH3A1, ODF2, PHOX2A, SRD5A3, MEIS2, MAP6D1, LAMP5, MAST3,
ALX1, ZNF268, MT1H, SLC12A6, DNAI1, NEK11, DNAH2, SAXO6, TRAPPC12, RESF1, OAT, CD19, ZNF394, NPLOC4, SLC2A11, DTX2, NAP1L2, ZNF510, ZNF253, R3HDM4, PSG11, CHD9NB, ANGPTL4, SPTA1, GSR,
P3H3, ZNF43, MAP3K1, MAP9, RIPK1, PIERCE1, SHC1, FOXE3, CUZD1, PLA2R1, CFAP298, CATSPERG, ZNF682, CPA1, SLC22A4, CD24, NBEA, MGAM, USP19, VPS13B, HTR1E, CEBPZ, UNC13D, DOLPP1, ALDH3B1,
KCNAB2, MBOAT2, PITPNM1, CEP83, HOXA11, SCAND1, WDR62, EFEMP1, KCND1, LRRC2, REG1A, PROP1, CCR8, STEAP4, NOP2, IL12A, COL5A2, NHLRC1, NPHS1, CASS4, THSD7A, GUCY1A1, RHD, ASB6, RPGRIP1L,
TREM2, GABRA5, DDX11, SPATA6L, PLCL1, HTR2B, RDH8, MT1E, PAPPA, LYRM1, SETMAR, PHOX2B, LNPEP, IL36A, BUB1B-PAK6, ZNF493, OR52A1, PLPPR4, DAAM2, APP, CLPS, RAB3IL1, CA3, SNX7, ACTL6B,
KCNQ3, MEAF6, MAGEB1, PDK4, KCNJ10, PDE6H, MAGIX, TRIM16, TRIL, H2AB2, CCDC85B, TMEM231, SPIN2A, PPM1H, FEV, CAAP1, OMD, PVALB, SENP7, NRSN2, IFT56, NDUFV2, CFI, INSL6, SPINK5,
PACSIN3, CELA3A, TSC22D4, RASA3, ANKRD7, PLAA, MX1, ARHGEF10L, PLXNB1, H2AP, IRF9, APLP1, RFX7, ADH7, ALOX15, SEMA3A, DMTN, RANBP10, MINDY3, PARP6, STON1, NPPA, VSNL1, CFAP46, PRSS3,
ALX3, CD28, PBOV1, PNRC1, TNR, KCNK13, COL9A2, ALG6, UBE2A, CBL, ABHD4, DCP2, RHOH, GTF2E2, ADAM20, RGSL1, HRH2, DRC3, IFNA6, PLSCR3, PPCDC, ALDH8A1, EPOR, ARAP3, CASR,
AGTR1, SYT1, ZC3H3, MTERF4, NOL6, ZDHHC11B, CFAP44, UBE2G1, PLIN1, ERCC6, ICA1, ADAMTS9, CHRNA3, ASAP3, USH2A, KDM4D, LOX, PAIP2B, MBNL2, HCN4, SIRPG, ZNF783, CXCR2, EVL, SIPA1,
TRAPPC3, UBE2S, HADHB, MAGEA10, STN1, KCNMB4, OCEL1, YARS1, FGF4, RHAG, COL19A1, KCNH2, SLC6A2, TMF1, PTPRN, IL5, ADCYAP1, IL6, APH1B, GLB1L, HBZ, SMARCD3, ZNF529, MSANTD3-TMEFF1, TRIM49D2,
CPLANE1, NOX3, ACAP2, BICDL1, GUCY1A2, MAN1C1, GPR18, BSPRY, CLIP1, SPACA9, PLA1A, PRDM16, OR7C1, CX3CR1, DIPK1A, ENTREP1, EPCAM, YPEL5, HILPDA, TSPO2, CD207, PCOLCE2, TSPY2, DHX57, TPPP3,
AGTR2, BSG, GNB2, CCDC81, JUND, MYO3A, TCP11, ZCWPW1, ZNF480, LRRC32, CHMP7, KRT83, ROPN1B, KCNAB3, MEPCE, GMPR, PCK2, PRKACG, CLEC2D, TTC21B, MAN2A2, SLCO4A1, MON2, TMC5, PLP1,
CTAGE1, AKIRIN1, THBS2, GSTA3, CABYR, SPRR1A, F2R, CLTA, CCDC88A, SLBP, GDF7, ARHGAP4, MAGEB2, MRPS15, MAP3K9, STC1, TRABD, PCYOX1L, FUT3, DNAI4, CCDC102B, CRYGA, CTPS1, PRND, DAZL,
LMCD1, IFNA21, KAT2B, TCIM, PPP4R1, EIF4EBP1, CCDC6, CDKL3, UXS1, EDRF1, TMEM151B

Decreased expression (296):
ACOT9, DSG2, FBXL12, TM9SF3, GTPBP8, GNA11, SLC35F2, WDR7, ISOC1, TMEM109, CAB39, COG4, DNAJA3, BLMH, NUP85, IARS2, RPS4Y1, ITGAE, SUV39H1, LDHD, ADI1, PGAM4, HERPUD1, TCTN1, LAP3,
DYNLT3, ITFG1, PSMD10, OXSR1, TNFRSF21, ZW10, PCID2, MRPS7, FDFT1, TMEM50A, HEATR1, KHDC4, HMGCS1, DENND10, NAT9, NOL11, GOLPH3L, ILK, GRB2, YME1L1, FCER1G, ALG5, MRPL48, TOMM70, PRKCD,
TIMM9, VPS35, MCOLN1, BDH1, NUP62, RAP2A, MAPK13, RRAGA, NUCKS1, LYPLA1, PRDX4, BMS1, CEP55, PALM2AKAP2, PSMB8, GSTO1, MTPAP, INTS9, CDKN2A, C1GALT1C1, MRPS31, TDP2, TM9SF2, ABCF3, LSM5,
RPIA, EPHA4, EDEM1, RPS6KA1, GPRC5C, LOC127933115, CASP3, TEX10, TYROBP, SRRM5, TMEM94, NOC3L, ASCC3, POLA1, ALG11, TNPO1, DDX3Y, APLP2, VPS28, TIMM8A, PRKAB2, PECR, SELENOW, TARS2, C1QA,
NT5DC2, TOX3, UBE2V2, ENY2, SMG8, ERI2, FOXO4, CXCL9, PDHA1, SLC2A9, MEP1A, TNKS2, C2CD2, COL4A2, POLR1A, DHX15, PPA1, CHEK1, CCNC, UEVLD, LMAN2L, ACKR3, CCNA1, IPO7, PMM2,
GGNBP2, EPB41L2, LAMB3, HTD2, TOP2A, RAB32, RAB3GAP1, RPP30, CST3, SLC68A1, IRF8, PSMA2, LIN7C, PANX1, ERO1A, TTC1, CTNNBL1, TOPBP1, PFAS, SMAD5, MCMBP, GABPB1, APOBR, SFTPD, MCM3,
PPP1R8, TOMM34, DPY19L4, DCAF6, GLUL, GIN1, PSME2, DNAJC24, C1QB, MTMR6, CDK5RAP1, G3BP1, UQCC1, POLA2, SDC2, MTFR1, SMC3, CDC123, FUT1, ATP1B1, NENF, HLA-DOB, BHLHE40, TK1, IL32,
ZC3H4, DDX50, PDSS1, SFTPC, RABGGTB, ID2, ENTPD7, WARS1, EIF2D, TCTN3, SEPTIN10, ICAM3, CDC25B, RPS6KA4, SRPK3, PDSS2, PLD3, CALCOCO2, TSEN2, SNTB2, EXOSC8, DYNC1LI2, KIF5B, DCUN1D1, IL22RA1,
CCL18, SNX5, NR3C1, PCDH8, MRPL58, FERMT1, TWNK, ARHGEF17, MAP3K4, JCHAIN, EGLN2, CDK8, CNOT7, SLC26A3, AASDHPPT, KIF3B, POLE2, COMMD3-BMI1, PYROXD1, SPCS3, HSD17B10, RPS6KA3, PRPF3, CDC50A, SDF4,
CYB5R3, LYZ, LINC02762, PHB1, NISCH, GRN, CRYZ, PAAF1, RPE, RGS16, CTSH, UBXN2B, WASHC5, CORO2A, SEH1L, ARMC1, ATP6AP2, NUDCD3, PRPF19, DPM1, RNF128, ZMYM3, ACOX1, MAPRE1, CD151,
UBE2C, MRTO4, TTK, AGA, S100A4, FOXF1, KCTD2, EIF4H, ARHGAP12, PIGN, PLA2G7, PSMD12, CSTF3, PAGR1, CKAP5, TFF3, PSMA3, SOWAHC, CCNA2, PRRC1, KLHDC2, ASDURF, NIF3L1, INSIG2, NUBPL,
ANAPC1, ARMCX3, VDAC1, CRK, GTF2H1, EMC2, CTDSP2, KBTBD2, RCC1L, CTSE, TSPAN3, ZG16, NGF, PARN, DHX38, TSPAN31, HMGB3, TFAM, RPN1, MMP9, USO1
